# Cell-essential genes in NCI-H1944

Organism: Homo sapiens
Source: BioGRID ORCS
Library: Avana (CRISPRn, knockout, Cas9)
Format: Pool, negative selection
Genes scored: 17670
Analysis: CERES
Hit criterion: Score.2 (FDR) < 0.05
Study: Meyers RM (2017), PMID 29083409

To identify gene hits at an FDR < 0.05, ORCS estimated FDRs for the CERES Avana dataset using customized gold-standard positive and negative sets of genes. The custom positive set included genes essential in at least 90% of cell lines in both the CERES Avana dataset (PMID:29083409) and the 10 lines included in Bertomeu et al. (PMID:29038160). The custom negative set included genes essential in zero cell lines from one of the two datasets and in <=10% of the other dataset.

Hits (2043):
PSMB3, RAN, EEF2, POLR2L, BUB3, MYC, SARS1, WEE1, PSMB6, RPL12, TBC1D3C, DPAGT1, PSMA3, DONSON, FARSB, CDC123, CENPW, TXNL4A, COPB1, KPNB1, KIF11, SS18L2, SBDS, TOP2A, PSMD14,
RPL37, RPL23, SF3A1, SRSF2, GINS2, SNRPB, PSMA1, SPC24, RRM2, RPL4, DBR1, EIF2S1, BUD31, CHAF1B, LUC7L3, YARS1, CDC27, RPS11, LSM2, RPL9, DUT, UTP4, RPS13, RPAIN, DYNLRB1,
AIRIM, SNRNP200, RNGTT, ANKLE2, PCNA, SFPQ, RRM1, RPL11, CDCA8, PSMD7, CDK1, WDR43, MAD2L2, RACK1, WDR82, PDCD2, CDC16, ZMAT2, RPS20, RNPC3, HNRNPK, PSMA6, CPSF4, MED30, NCBP2,
DAD1, ATP6V0C, SNRPD1, MMS22L, AARS1, PAFAH1B1, PSMD6, GEMIN5, RPS6, DNAJC9, POLR2I, VCP, POLR1C, NDC80, SCAP, RUVBL1, MASTL, NCAPG, DDX49, CDC45, DDB1, COPS6, CDK7, BCL2L1, RPL27,
PRELID1, PSMA5, POLR3A, ANAPC11, CCT3, SF3A2, EXOSC8, SRSF7, ESPL1, CCT4, LONP1, EIF3G, THAP1, POLR2J, RPS3, SRBD1, TRMT112, FAU, SF1, SNRNP25, SAP30BP, RPL10A, ARMC7, ATP6V1B2, POLE2,
COPG1, DNAJC17, PRPF19, XAB2, NEDD1, PCBP2, XRCC6, UTP15, HAUS1, RFC3, COPB2, SUPT6H, ETF1, PHF5A, PFDN2, CDC20, POLR2E, DHX37, TBC1D3H, TARS1, RPS15A, TUBB, LRR1, COG3, SNAPC5,
PSMA2, SMU1, GTF3A, RPS28, VPS25, RABGGTB, SF3B5, SF3B4, PLK1, ATP6V1G1, DTYMK, LTO1, RFC2, SNRPE, RPLP0, POLR3K, POLR2A, MED11, RPL24, SNRPA1, POLR2D, DTL, ALG2, CHERP, YJU2,
NIP7, VHL, GSPT1, CDC23, DDX56, NUP43, CDC5L, PSMA7, UBE2M, POLR3H, WDR18, MAK16, POLD3, RBM25, SNAPC1, CHMP6, SLC39A7, INTS11, NUDT21, CHAF1A, SNAPC3, CHEK1, XPO1, DYNC1H1, PRPF8,
INTS9, ATP6V0B, YARS2, EIF4A1, RPL19, SSU72, POP5, TCP1, CENATAC, YKT6, POLR2C, ATP6V1A, ELOB, UBL5, ARL2, CLTC, SYS1, SOD1, PPWD1, RPA1, MCM7, KARS1, KIF18A, GTF2A2, YRDC,
CAPZB, SNRPF, NARS1, FBL, BRF2, POLR3B, NUP93, PSMB5, CRCP, CDC7, RBM22, DHX33, NACA, QARS1, INTS6, LSM8, TAF6, RAD9A, SLU7, ZPR1, RPAP1, PCBP1, HSPA9, ELL, H3C15,
PRPF38A, MARS1, DDX41, RPS29, WDR75, SF3B1, RPS8, SPC25, HNRNPM, DHX8, TSR1, KRI1, NOP58, NOL10, NOC3L, EXOSC10, RPS24, MIS18BP1, RPL5, TRNT1, GINS3, HSPA5, MCM5, PMPCA, URB1,
PRPF38B, AFG2B, PSMC5, CENPK, EIF3A, CACTIN, ATP6V1F, CTCF, EIF1AD, PCF11, ALG11, RPL18A, CNIH4, SF3B3, FCF1, PRPF31, EIF4A3, SMC2, RPA2, ATP1A1, GPN2, MED1, FOXD4, PELP1, RPS9,
RPL17, EIF5, PSMD4, CHMP5, EIF3CL, SEC61A1, SDE2, RPL7A, TRRAP, POLE, POLR2B, ACTL6A, RAE1, ANAPC4, PMPCB, DHDDS, MED8, RPL32, PSMD3, POLR1A, HSPE1, ROMO1, CDT1, SENP6, GINS1,
SMC4, GTF2E1, RRP12, NUS1, VPS13D, MDN1, TAMM41, GPN1, RBM39, TINF2, BYSL, SMC3, WDR74, TUBGCP2, PUF60, SNAPC2, WNK1, ZNF830, ACTR2, PSMG4, NSF, ELP5, DDX24, COPA, SEC13,
OSGEP, TBCB, LSM7, MIS18A, CDC6, GRPEL1, PPP2R1A, HAUS5, BUB1B, RBBP6, PAM16, DHX15, CPSF1, HYOU1, HNRNPC, PSMC3, H2BC11, INTS3, PSMG3, UBTF, CIAO3, USP36, SNRPD2, RPS19, CARS1,
RSL24D1, HEATR1, GARS1, RPL18, DCLRE1B, DDX55, RPLP2, SRSF3, GJA3, RPL31, SUPT5H, SRP14, BORA, NCBP1, NIFK, CNOT3, ANAPC2, U2SURP, PRC1, RRN3, DDX47, ZNHIT2, GUK1, CCNH, MCM2,
MTREX, NOP9, ECT2, TRAPPC3, PDRG1, PHB1, SMG1, NOP56, COPS5, SCFD1, CDAN1, EIF3M, PSMB4, GTF2B, DDX42, RPL3, CIAO1, RPL14, ECD, RUVBL2, SPOUT1, MTOR, RCC1, FNTB, PRPF40A,
ORC6, ZBTB11, BRD4, RPP21, BIRC5, WDHD1, SNU13, MTBP, SNRPG, GET3, U2AF2, PSMA4, SAP18, MED6, NCAPD3, NMT1, RMP64, SLC7A6OS, DARS1, SNW1, UPF1, SRP54, IARS1, SNRNP27, RBM48,
ERH, ZMAT5, UFD1, IMP4, NMD3, SSRP1, TIMM10, H2BC13, TUBG1, ATP2A2, CLNS1A, IK, RPP30, MARS2, KRR1, EXOSC4, SON, RNMT, TBCC, EIF2B3, ESF1, UTP20, DYNC1I2, TIMELESS, CRNKL1,
RPL7, WDR12, IMP3, TRIAP1, RPL36, WBP11, TXN, TIMM13, MED17, CFAP298, EIF6, TAF1C, DDOST, CENPN, VARS1, HNF1B, SNRPC, DCTN6, PRPF6, SEH1L, ISCU, NEDD8, CENPA, GPN3, ST20-MTHFS,
RPL23A, RPN1, ILF3, NUF2, RPN2, EIF3D, NUP133, VPS41, TTI2, SAE1, RAD51D, PDCD11, RPS14, USP5, DDX27, RPL27A, RABGGTA, RBMXL1, PDAP1, MED26, ANKRD20A2P, PMF1, CENPT, WARS1, RPS27A,
NOL9, EIF3I, RPS18, TNPO3, PAXBP1, INTS5, RBM19, ZNF676, DCTN5, EFTUD2, NXF1, BMS1, PPP1R2, NUP85, PPP1R11, PAK1IP1, SBNO1, THOC7, CPSF2, PSMC6, POLR2H, EIF3B, TRAPPC11, CCNA2, CHORDC1,
RPS16, AURKB, RPP40, RPS3A, PFDN1, POLR3F, MRPL21, RAD21, CUL1, CSTF1, BUD23, WDR5, TOMM22, RARS2, PFDN6, HARS1, SMARCB1, EIF3E, RPL8, PSMD2, TRAPPC4, INTS4, TTC27, SF3A3, PTPA,
PPP4C, CSTF3, SQLE, WDR7, PABPN1, STIL, CDK9, CCT2, ACTR8, GNL2, PSMD13, NAA50, RSL1D1, NCAPG2, CINP, DDX10, RBM8A, TYMS, TAF8, PTPN23, UTP3, LSM3, NOP10, AURKA, NUP205,
ICE2, IPO7, RPA3, MED9, PRIM1, TPX2, ILF2, JAZF1, SF3B2, ARF4, EXOSC6, LSG1, PLA2G10, NELFB, EEF1A1, RUMY2, POLR1F, OR4F4, LETM1, PSMG2, GTPBP4, NFS1, PPIH, HAUS6, PELO,
PWP2, NPLOC4, NUTF2, ISY1, AK6, ATP5F1D, CCDC86, DMAP1, KANSL3, TARDBP, U2AF1, TMED7, CPSF3, GEMIN6, TUBGCP5, SNRPD3, EEF2KMT, PTBP1, CIAO2B, HINFP, TTC1, RBBP5, USPL1, TICRR, NSMCE3,
CLP1, AQR, RPS25, NRDE2, MED4, PPAN, TERF2, TUT1, KIN, RPS12, TRAPPC1, ALDOA, AFG2A, RIOK1, WDR3, RBM17, RPL6, THOC1, VPS18, SRSF1, RFT1, TRAPPC8, ALG14, KAT8, ARCN1,
PPP2CA, RBBP8, RPL35, NUP88, ATR, SRFBP1, EWSR1, PSMC2, HAUS8, MRPL4, POLR2G, ARIH1, NAE1, CKAP5, XPO5, MCM4, ELP6, PIK3C3, PYROXD1, RBM28, CENPH, GPS1, SHQ1, TBCA, CHMP2A,
KRABD5, CSNK2B, POLR1B, SUGP1, KIF23, PRMT1, RPL15, PRMT5, CYCS, TSPYL5, HIRA, RACGAP1, CSE1L, DENR, H2BC6, USP8, RGPD6, SACM1L, LYRM4, TAF10, PSMD1, FIP1L1, SYF2, POLR2K, ADSL,
TRA2B, TANGO6, USP7, TAF7, GGPS1, RPE, XRN2, MRTO4, UXS1, TOPBP1, CDC37, TAF5, RPL13, BARD1, OTOP1, NOTCH2NLA, DDX54, BRIX1, AQP7, NFYC, NOP14, PHB2, SUPV3L1, IPO9, UBAP1,
PNPT1, NLE1, MRPL33, ZC3H8, DNAAF10, SYMPK, SGF29, MPHOSPH10, TOMM40, EFL1, SMG5, SART1, MED19, POLR1E, PLK4, NOB1, CHCHD4, RPL37A, CUL2, PGS1, ZBTB17, BRF1, PSMB2, GEMIN4, UPF2,
URI1, ARGLU1, ELP1, AFG3L2, H2BC4, MRPL57, NAA15, TPR, RBM5, THOC3, RRS1, COPS3, INTS1, COX7C, SMN2, TMA16, TRAIP, TMEM258, CHCHD1, RAD17, NRBP1, SEC61G, GNB1L, SASS6, CTNNBL1,
FBXO5, MVD, HDAC3, KTI12, ANAPC15, PI4KA, NOL6, MCM3, TICAM2, BANF1, NOC4L, VMP1, ABCF1, XRCC5, TONSL, CWC22, GMPS, TLN1, AHCTF1, WDR77, HSPD1, TOP3A, DDX59, SPDL1, TIMM44,
MDM2, EP300, POLA2, CDCA5, SUPT16H, EEF1G, RIOK2, GRB2, DPH3, PPP1R10, IARS2, UQCRH, MTPAP, RPP14, YEATS4, MVK, RPL26, NUDT4, NVL, ATP6V1D, PRPF3, TBL3, ATP5F1B, TARS2, VMA22,
UBE2N, NFE2L2, FAM86B1, MRPL12, UBA3, POTEG, FARSA, COPZ1, DHPS, AGAP6, DDX18, PKMYT1, MFAP1, EBNA1BP2, UBE2D3, SNUPN, MMS19, NSA2, SRP72, RPS19BP1, EPRS1, KLF5, PRELID3B, RPS17, FNTA,
ELP3, FDPS, HMGCR, LTV1, RPSA, NAA35, DCTN3, PAF1, PHAX, TERF1, UFM1, DNAJA3, COPS8, EIF2B4, DIS3, EP400, IPO11, EPN3, ACTR1A, RBM14, NCAPH2, GRWD1, GGTLC2, CEP131, NUP153,
MBTPS1, TTI1, HJURP, ANAPC5, PPP2R3C, COPS4, MRPL53, NOP2, REV3L, PSMD11, MRPL18, EIF3H, UBA2, PSMD12, THOC5, TSG101, ARFRP1, NOM1, PABPC1, CEP43, NRF1, RBBP4, POLD1, KRT8, DDX20,
WDR25, CDK6, EMC3, LRPPRC, PGD, SNRNP70, GFER, H2BC14, FEN1, MRPL10, CEBPZ, RPS23, MRPS23, CCND3, HAUS4, SMNDC1, H3C13, TMED2, OIP5, CTDP1, CEP192, AAMP, GAPDH, ZNF574, NPAT,
VPS33A, CFLAR, MRPL39, MFN2, SKA1, NUP35, USE1, HMGCS1, COQ4, CHTF8, MAT2A, PPP1R8, CHD4, ZNF207, TFIP11, VMA12, ATP5ME, RINT1, GTF2H4, EEF1B2, SNIP1, UBA52, SNRNP35, MRPL49, EARS2,
NAPA, SARNP, CCT8, SURF6, ALG1, DDX11, UTP18, SEPHS2, ORC1, MAU2, NUP98, CTR9, ZNF492, PSMF1, EIF3F, HAUS3, CDK11A, TTK, MRPL27, TRAPPC5, ERCC2, GBF1, SRRT, EIF4E, CMPK1,
SPCS2, DDX21, FAM32A, IMPDH2, FMC1-LUC7L2, RFC4, HUS1, SULT1E1, BANP, HAMP, TUBGCP4, KANSL2, FASN, CFDP1, SRRM1, NUP214, NOL8, CCAR1, RPLP1, FAM25G, NDUFB10, NUDCD3, IFITM2, WDR46, SGO1,
INCENP, OSTC, NDOR1, SDHD, KRTAP4-2, MNAT1, SNF8, UBA5, MED7, ATP6V1E1, BOP1, ATP5F1E, ANAPC1, PPP6C, INTS7, EXOSC7, ZCRB1, GINS4, BCLAF1, WDR55, YJU2B, GLE1, EXOSC3, PSMG1, LRRC37A3,
POLR3E, RPS15, RRP7A, TBCD, SETD1A, MCMBP, ARPC4, CIAPIN1, DDX23, CCT6A, DR1, LSM4, MRPS21, NELFA, ISCA2, TUBGCP3, ADRM1, RPAP2, GTF2E2, DHX9, NOL7, ATP5F1C, EIF4G2, GTF2A1, UBE2I,
YEATS2, SMG6, SART3, RMI1, PSMB7, HNRNPU, SNAPC4, MRPL41, H2AC20, POLR3D, ATP5MF, DNM1L, SPCS3, RPF2, SEM1, PNN, SRCAP, CTPS1, PRPF4, POLR2F, EIF2B2, STX5, ZNG1B, CDC40, ZNF407,
HARS2, HSD17B12, ELOA3BP, LARS1, TGS1, CDK4, NUCLEOLIN, VPS51, FGF10, MCM6, TSEN54, METTL16, PPP1R7, TAF1D, BRCA1, HGS, RPL34, MED22, BUB1, NSMCE1, RPL38, GTF2H1, RNF168, POLR1H, DCTN2,
BCAR1, NDUFA11, RANBP2, ELAC2, HLA-C, SKP2, CWF19L2, MICOS10, EIF2B1, TFRC, TADA3, CYC1, SNRNP40, INS, EIF2S2, GOLGA6A, MRPL45, PPIL4, PTPMT1, MRPS22, MRPL16, TOP1, SRRM2, MRPS16, EXOSC2,
UQCRFS1, TPRKB, ESS2, RAD51, CRLS1, PPP2R2A, SIN3A, SPATA31A6, EMC7, MED28, ATF4, ACTR10, CMTR1, NAT10, MRPL55, GOSR2, NDUFB6, MTG2, RPAP3, POLD2, PPA1, CLUH, DHX16, PPIL1, DHX36,
RPS2, PPP1R12A, MED15, TUBB8, PWP1, ZNF559, KRAS, MED18, SUGT1, TSFM, ZNG1E, ZNHIT6, HNRNPH1, NUP107, CDIPT, TFDP1, MRPL14, ANKRD49, PPARGC1B, SEC16A, TELO2, H2AC4, COG2, BUD13, DSN1,
NFYB, SRSF11, PDCD7, METAP2, COG4, MRPL38, NUDC, ABCE1, MRPS6, TPT1, CHMP7, UTP11, PPP4R2, MRPL32, PHF12, WDR24, RANGAP1, NDUFS5, GTF2F2, 729574, SNRNP48, RRP15, THG1L, ICE1, NOP16,
RTRAF, UQCRC2, COX17, NUP160, TIMM23, TFAM, LENG8, LSM6, DYNLL1, SOCS3, PCID2, RNF8, SNRPB2, DNM2, RNPS1, AARS2, ZNF317, IPO13, GNL3, DDX51, MYO1H, NUP155, MEPCE, SCD, PNKP,
RCL1, NDUFAB1, COASY, ZNHIT3, NDE1, WASHC3, DNAJC11, TPP2, RFC5, METTL3, SKA3, METTL14, CRKL, RRP1, VPS28, NDUFB4, COX5A, TIMCC, KATNB1, NHP2, TXNL4B, ATP5PO, TOE1, SLC25A3, CYP2A13,
UBR4, PSMC1, C8orf33, MRPS7, STX18, YAE1, STAT5A, OR4F21, ARGFX, RPF1, NPIPA1, MRPS9, YPEL5, RPL41, KLC2, PRRC2A, NBPF3, MRPS34, RXRA, NDUFA8, NDUFS3, SUMO2, NUP62, GALP, TUBA1C,
IFITM3, PES1, DPY19L2, MRPL15, NHLRC2, LAMTOR4, FDFT1, EMC1, MED29, AKIRIN2, NUCB1, EAF1, DLG1, RAB7A, TEX10, RPL36AL, NFRKB, RBAK-RBAKDN, RPS27, PTDSS1, GOLGA8K, GET1, MRPS24, ZC3H18, H2AC12,
MRPL28, MRPS5, KIF18B, CSNK1A1, SRP68, NBPF11, CENPC, XRCC3, USP17L5, INTS10, LINC03124, EIF2B5, SRSF10, RPL17-C18orf32, YY1, NKAPD1, DDX46, SDHAF2, TPI1, ACTR6, CCDC174, LCE1C, ATRIP, TUBGCP6, CPSF6,
CDC26, LSM11, ZNG1C, RPL7L1, KAT5, MRPL17, NPEPPS, STRAP, SLC25A26, H2AX, ORC4, MRPL43, NDUFA6, PTAR1, DDX52, MRGBP, MANF, PRORP, COPS2, EIF5A, FNBP4, YBX1, MEX3A, ZFP90, SERBP1,
NOL11, MOG, CDK2, MZF1, CCT5, AP2S1, TBC1D3B, SEC63, KRTAP5-7, MCM3AP, PPP1R15B, VAC14, MRPS11, ZW10, MAD2L1, MED21, ABT1, DICER1, DPM2, FTSJ3, EIF1, RTF1, FASTKD5, CNOT2, PSTK,
LCMT1, CBLN1, RPTOR, PPIA, PALB2, PRODH2, HSPE1-MOB4, AATF, MOCS3, BRCA2, TRIT1, MRPS35, CEBPB, TMX2, PLRG1, OR1J1, MED20, WAC, UQCRC1, SRP19, PYM1, MIOS, UBC, HMGN2, DDN,
PSME1, KRT10, RTTN, CRTC3, MYADM, INO80, EIF4G1, SLC35B1, TSC22D2, TRMT5, MRPL54, OR5K2, EIF4B, PET117, ZMYND8, GTF2H2C, HAPSTR1, MRPS31, ANAPC13, COG6, UBE2S, ZNF253, MYBBP1A, PIK3CA, TSEN2,
RSRC2, KMT2D, CNOT1, PKM, RAC1, HYPK, NDC1, RNF20, CDC73, GOLGA6L6, RAD51C, ISG20L2, ZBTB35, RHOQ, EXOSC5, C19orf53, CHP1, ZBED11, NPIPA5, NDUFAF8, DDX39B, UBR5, PREB, PTCD3, WDR48,
ACACA, DHFR, VIRMA, GTF3C2, CTBP2, UROD, ATL2, CCNB1, NBAS, PPIE, ARPC3, SLC33A1, INTS12, KNL1, LSM5, ZNF24, NCAPH, CCDC59, H2BC3, JMJD6, ACLY, BCAS2, PPY, CSDE1, RPS5,
CADM4, SINHCAF, MAX, YTHDC1, NAF1, RHPN1, MRPS18B, GLRX5, ZFC3H1, CENPE, CHMP3, ZRANB2, KIFC2, STRN, LST1, ABHD13, CEP135, LPA, ZNF816-ZNF321P, COG8, HSF1, TAF12, OR7D4, BOLA2, ALG1L1P,
SPDYE1, FARS2, PPIL2, HOXC10, DNAJC8, NDUFB3, RNF4, SPAG5, DIDO1, MRPL35, CAP1, INTS8, WDR33, XYLT2, SRSF6, XRCC2, POU5F1B, OR7A10, POLRMT, PPP1CA, BCL9L, SARS2, GTF3C1, POP7, TRIR,
ACIN1, CNN2, MAD2L1BP, COX15, ATP6V1C1, ZNF284, POP1, TSEN34, QRSL1, PRRC2C, ODR4, MRPL3, CACNB3, METAP1, UTP23, CTU2, NUP54, GPX4, RIF1, GFM1, GRSF1, TTF2, H3-3A, DAXX, SPDYE2,
MTRNR2L8, LAMTOR2, NBEAL1, ERAL1, ELOVL1, NDUFB7, OR4K1, FAF2, URB2, TACC3, PTK2, MRPS10, LIG1, BNIP1, TBCE, PIGS, ERCC3, NAA20, MRPL13, EXOC3, CFAP20, TADA2A, BRPF1, SFSWAP, USF2,
SAP130, NDUFS1, PPP6R3, GADD45GIP1, MRPL50, ATP5PB, KCTD10, GGNBP2, SDAD1, RNF14, RRAGA, DRAP1, CDC42, UBE2J2, EMC4, PDE4DIP, MRPL9, ANLN, CCP110, SKP1, COMMD8, SAMM50, TIPRL, NOL12, TAF1B,
E4F1, SEPSECS, UBXN4, ACD, VPS37A, PFDN5, INTS2, ANKRD36, SMARCE1, CYB5R4, OR2A1, URM1, TNNT2, ATP5MG, NCAPD2, LSM12, RBX1, CLSPN, SGCE, OR1D2, H2AC13, AURKAIP1, EXOSC1, PSD4, GMPPB,
PPME1, CYS1, USP10, MED10, DIMT1, ZNF692, MED24, CRIPTO, EXOSC9, LSP1, SUPT20H, COPE, PSMB1, KIF2C, CCND1, MKNK1, TMSB10, RIC1, RPS7, SPATA31G1, RNF40, ATP6V1H, BDP1, MRPL34, NAA25,
COX11, THOC6, H2BC15, EPOP, NUBP2, SEC61B, POLR3C, MRPS12, RCC1L, SEC62, RPUSD4, NOC2L, ZNF687, UTP25, UBE4B, INTS15, CSH2, SMC5, MRPL2, POLG2, COX5B, TTC4, CBX1, WASHC4, NDUFA2,
UBQLN4, GSDMA, SCNM1, TIPIN, UQCRB, FRG2, CEACAM6, PRKRA, SREK1, ZNF728, RCOR1, NCKAP1, CEP85, SPTSSA, COP1, GABPA, MTRNR2L1, KCMF1, BAP1, DOLPP1, SDC1, ZNF33B, MED16, GABPB1, LRRC1,
RNASEH2A, ANKRD18A, CHAMP1, EIF3J, TKT, PARN, CXXC1, CHMP4B, NUBP1, CCNK, CPNE7, GEMIN7, ATP5F1A, DNTTIP2, ZNF254, PTPN11, MRPS26, AP2M1, COG1, NOS1AP, SLC2A1, TWF1, TIMM9, UBE2L3, THAP11,
METTL17, ZNF442, TLCD1, UBE2C, NDUFB8, POLQ, USP37, ARHGAP11B, CENPX, SPTLC1, TCOF1, CHGA, MRPS27, LAMTOR3, FDX1, ZFP69B, AHCY, GOLGA6L1, NPIPB6, TP53RK, ZNF468, TAF2, H2BC10, SMAGP, NUMA1,
10896, CENPP, KLHL11, FAM133B, TOMM20, SLC9D1, PPAT, TRIM49C, ALG9, RTCB, DNMT1, SFR1, H2AC14, ZNF217, SF3B6, CPAP, VPS35, MKRN1, GPX8, C9orf78, HCFC1R1, TADA1, TMED8, PRP4K, OLFML3,
E2F6, OR7A17, CFD, POGZ, WBP4, TEDC2, POLE3, SLC7A5, HNRNPR, PPM1G, PPP1CB, THAP12, DDX19B, RPL29, OR2T5, ADNP, STIMATE-MUSTN1, PRDM10, MRPS14, BHMT2, COQ2, TAF6L, DLG5, INHBE, STARD7,
VARS2, CHTF18, ARID3A, SLC35G6, ELP2, MAFK, ETFB, MIMS1, KCNK13, TUSC3, SLC9B1, GAR1, GSTT2B, MRPL36, NDUFB9, EGLN2, ARMC5, TAF5L, NPIPB5, NOLC1, NDUFAF7, ASNSD1, BET1, PIK3R4, DET1,
SLC1A5, PALM2AKAP2, UGT2B11, UPF3A, APC, DHODH, NFKB2, SRF, H2BC17, CCNC, SLC16A5, ABHD11, ARL4D, HAPLN2, IWS1, OR1E2, DTX2, LRRC37B, SRPRB, HNRNPL, MBTD1, HOXD13, WDR70, PEDS1-UBE2V1, VPS54,
ZCCHC9, POT1, BCS1L, PDCD6, GTF2H3, COG7, DAZAP2, TBC1D3F, IL12RB2, COX18, DERL2, OR2T29, DPH6, PCYT1A, OR4N2, SRPRA, COXFA4, KCNE2, NR4A1, TAS2R10, MSTO1, ING3, GPX2, TWNK, OR11H1,
OR6F1, DPPA5, FSAF1, KANSL1, CCNL1, MRPL40, SSBP3, PPIAL4D, SIGLEC14, SMC6, BTF3L4, TIMM29, SLX9, RBM4, NSUN4, OGDH, C1QTNF4, GNPDA2, ZFR, EIF3L, KRT6A, MTX2, SDHB, DPY30, PDS5A,
EXOC4, FOXC2, PDCL, VPS39, SETD1B, TGFB1I1, GTF2F1, ZNF133, CLDND1, OSBP, H2AC18, SLC25A10, RPIA, DROSHA, CPAMD8, GTF3C6, CTAGE9, ZNF763, ACTR1B, GLMN, CIT, NOPCHAP1, PFN1, CR1L, RTF2,
BTAF1, GPR179, TMEM240, SETD2, SCAF1, STON1-GTF2A1L, ACTB, MRPL51, BORCS5, NDUFB2, DRG1, KIF14, ERBB2, INO80B, CHTOP, TRPM7, H2AC6, STRIP1, CARM1, ACOT12, TADA2B, OST4, UBE2V2, PGAM1, MST1,
EXOC7, OR2T3, ATP5PF, LRRTM3, TFB2M, TPH2, SLC39A10, H2AC8, OR8A1, YPEL1, TNPO1, PTP4A1, MED25, NR2C2AP, EXOC5, UNC50, H2BC18, KDM2A, SUPT4H1, MOK, NDUFA9, NELFE, KPNA2, TMEM184A, GLRX3,
TSSK4, DDX19A, MINDY1, PSMD8, TAF4, KRTAP5-9, UQCRQ, NAA30, PC, PNO1, MRPS18A, MED31, PPA2, ARHGAP9, DOLK, RAB18, GARIN5A, ZBTB7A, DPM1, DCTN4, MTCH2, WASHC5, MRPL19, HAX1, H2BC7,
MGAT1, CHLSN, ORC5, WDR1, ARPC2, NDUFS2, FPGS, MIS12, BCDIN3D, RBM42, GTF2H2, UCHL5, COX19, GAK, CLPB, HSPA14, CDH15, CPOX

Cells: NCI-H1944 (Lung Cancer Cell Line)
Setup: Timecourse, 21 Days
Phenotype: cell proliferation
